Gene list: valeric-acid
Species: Homo sapiens
Database: Harmonizome dataset LINCS L1000 CMAP Chemical Perturbation Consensus Signatures
Set type: small molecule perturbation
Association: gene-small molecule associations by differential expression of gene following small molecule perturbation
Measurement: gene expression by L1000 assay

Increased expression (2):
DNMT3A SNAP25
